Organism: Homo sapiens
Source: Harmonizome dataset CM4AI KOLF21J CRISPRi Gene Perturbation Atlas
Set type: gene perturbation
Association: gene-gene perturbation associations by differential expression of gene A following perturbation of gene B
Measurement: gene expression by RNA-seq

Increased expression (277):
AKR1D1, GGTA1, TRPC5OS, LRG1, PPEF1, HEPHL1, PNOC, GNG8, DNAI2, RGPD4, APLN, ARR3, GOLGA6C, PCDHA13, ANKRD13C, ADIRF, SLC23A3, TTLL13, RTP1, ALDH8A1, PCDHAC1, SPAG8, ERFE, NPIPB15, RHOJ,
SIRPB2, H3C14, C12orf42, SPX, ZNF132, ZNF550, OR2A42, TRIM10, CD8B, AIFM3, TM4SF1, SLC25A45, LRRC14B, PGBDF, PCDHGB3, SLC26A4, TNFSF15, NOD2, LILRB5, ASB14, ADH1A, MYO16, OVCH1, GYS1, ITIH6,
EVPL, PRDM1, ANXA2R, NWD2, FAM81B, B3GNT8, SPDYE11, FLI1, GIMAP4, BRINP2, BHLHE40, CACNG1, HBZ, KAT7, TNS4, TTLL8, GPT, SPMIP11, RAG2, AVPR1A, BEND2, MYH8, RHCG, DUSP9, FIMP1,
TFF2, PROX2, OR51M1, ARMCX5-GPRASP2, ZNF705A, TRMO, DNAAF8, DRC5, TEX50, LINC02268, C1orf232, SMIM43, MINDY4B, GLYATL1B, TMEM225B, PPDPFL, MPIG6B, VXN, TAMALIN, KL, TUBA4B, ZNF436, IZUMO4, RAET1E, SLC22A14,
SIX3, TMEM212, STKLD1, SPACDR, GNLY, PLIN1, PRICKLE4, NXPH3, PCDHB10, TMIE, HNF1A, BEST2, ALG10B, CNTFR, CDKN2A, C6orf118, GDF10, CYP3A7, MSX1, TMEM236, ERVFRD-1, MAGEB2, PGAM2, FXYD2, SMYD1,
TAS2R50, IL21R, SLC6A12, AFAP1L2, SNX31, ENTPD2, C2CD4D, BCO1, CHI3L1, ASTL, CHRNA2, CYP2C18, AQP3, HPX, ERMN, GBA3, MBOAT4, RPA4, KCNK9, DNAJB13, SHOX2, ZNF703, OR56A3, DKK4, ADORA3,
CHRNA1, HK3, TRIM7, IGIP, SERPINB8, OTP, TM4SF19, CNR2, TTC24, TEX29, GJC2, FCER1G, GALNTL5, AKR7A3, CHST5, IDI2, HLA-DQA1, ITGA10, MESP1, OCM, FGR, MORN5, HTR1B, SIGLEC15, NTN5,
TMEM31, CTSS, ITGAD, TSPAN32, FGF10, NUTM2A, CYP3A43, APOL6, AMER2, ALLC, LRRC38, ANKRD1, USP17L2, TSKS, PTCRA, DDX4, CHRM4, TRPM5, CHRM1, ACKR2, TBC1D28, OXER1, TNMD, KIF4B, DBH,
RAB3IL1, FOSB, PRND, LRRC20, SLC25A20, GLRA1, ANKRD65, SLIT3, IL17RB, SLC5A6, C1D, CCDC92B, SMC1B, TRIP12, JRK, CXXC4, BROX, TMEM278, INTS1, XYLB, HACD1, FHDC1, KCNK13, EXOSC7, FLRT1,
C3, RUVBL2, ANOS1, GRIK2, POM121C, FGD5, PLCD1, PRKAG2, EVA1C, ZNF175, PSTK, CHERP, GNL3, ABHD13, SCUBE2, SERTAD4, GHRL, FSCN3, FERMT3, KMO, ZNF853, NINL, RIMS3, TMEM60, ATIC,
AUTS2, SLC35G2, RAB5IF, RNF5, RABL2B, ALG14, LAT2, MZT2A, ADM, LYRM9, NOS1, GAREM1, SCD, KIF4A, UBE2V1, FBXO8, ANXA2, DCAF10, APBB2, RUMY4, STARD10, KIF11, STARD13, DYNC1LI1, DNASE1,
SLCO4A1, MEGF9

Decreased expression (119):
S1PR3 ZNF554 ZFP28 SRSF2 ERVH48-1 GRIN3A CA3 SLC2A4 TNNC1 HLA-F GMNC F13A1 TMEM184A NAPSA NR4A2 RXFP1 VIT FBLN7 INSYN1 CALCA VEGFD STYXL2 FDXACB1 ANO3 TBX10
C4orf50 PMP22 RBM44 C2orf72 TLR2 WBP2NL MAOB GABRR1 DCAF12L1 KLK5 PAG1 HSPB8 S100Z RBBP8NL DKKL1 GABRR2 MIEF2 RPL14 TDRD12 MTARC2 CATSPERE CDC73 MBD4 LOC107985101 DPEP3
SPDYE17 HPS6 UBXN2A GPM6B IPO5 TANK TMEM183A FTCDNL1 PLA2G6 NECAB3 NDFIP1 PYDC1 ICOSLG MAGEF1 RPL18 CCNL2 ARID5B HLA-DRB1 SRRM2 RASAL1 ERLIN1 KANSL2 DAD1 PCP4 PPP3CA
PRKCE ORC2 TP53I13 RNMT COX5A TOGARAM1 SLC27A3 HROB ATP2B4 CCDC110 TAF4 FBXW4 FOXJ2 CD109 ZNF783 VCF2 AOPEP SHBG PTGR3 LCA5L ZNF222 BMP4 PIWIL4 MED25 MAPK4
ACTG1 SF3B3 FAM241A INPP5E ASAH2B APOOL NLGN3 HECTD1 OR3A2 SENP6 SNRPB DCAF16 CYB5B BANF1 DXO SOD3 PRMT8 KAT6B ZNF514

Gene set: LRRC37B
leucine rich repeat containing 37B.  (NCBI Entrez Gene Database, 114659)
